Organism: Homo sapiens
Source: Enrichr library LINCS L1000 Chem Pert Consensus Sigs
Set type: genes differentially expressed after treatment with a drug or compound
Resource: https://maayanlab.cloud/sigcom-lincs/#/Download

Up-regulated or higher (246):
ABCC4, ACSL1, ACSL5, ACSM3, ADAMDEC1, ADCY1, ALOX5, ANKRD10, APLP2, APOBEC3B, APOC1, ARID4B, ARNT2, ASAP2, ASPN, BASP1, BAZ2B, BIK, BLNK, CACNA2D3, CARD10, CAST, CCNF, CD9, CDC37L1,
CDC42EP3, CDCP1, CDK1, CEBPB, CENPU, CEP55, CFB, CHN2, CITED2, CNN1, COCH, CPB1, CRYM, CST3, CTSH, CXCL11, DCK, DEFA5, DES, DGKD, DHRS7, DIXDC1, DMXL2, DRAM1, DST,
DUSP5, EFR3A, ENDOD1, EPHA3, EREG, EXT1, F12, FANCI, FAP, FBXO28, FCER1G, FGF13, FGFR2, FXYD3, FXYD6, GABBR1, GALNT3, GALNT7, GINS1, GNA14, GPD1L, GPRASP1, GREM1, GRIA2, GTPBP8,
GULP1, HAUS3, HBB, HBD, HCK, HDAC9, HES1, HMGXB4, HYOU1, IDO1, IGFBP2, IL13RA1, INHBA, INPP5A, IPO13, IRF8, IRS2, JCHAIN, KANK1, KCNAB1, KDM5D, KLK2, KLK3, KMO, LAT2,
LGR5, LIPT1, LMOD1, LONP2, LTBP1, LUM, LXN, LY86, LYZ, MAGED1, MAP3K5, MCM10, MDK, MED13, MEIS1, MGAT2, MGP, MICAL2, MMP11, MMP7, MMP9, MN1, MRPL33, MS4A1, MS4A4A,
MSANTD2, MSL1, MT1M, MTMR1, MTMR11, MYB, NDC80, NFAT5, NME4, NMU, NOTCH2, NOX4, NPTN, NPY, NR1H3, NRGN, NT5E, ODC1, OSBPL10, PAX5, PCLAF, PCNA, PCP4, PDE10A, PDE4A,
PDGFC, PDLIM3, PDLIM7, PDP1, PFKM, PIK3R1, PLAT, PLCB1, PLK2, PLN, PLXNB2, PMS1, PRAME, PRC1, PRKACB, PRKAR2B, PRKCA, PSD3, PTK2, PTK7, PTPRE, PTS, QPCT, RAD51AP1, RBM15B,
RBM7, RERE, RIN2, RNF19B, RRM2, RTN2, RUBCNL, RUFY3, RYR1, S100A8, SACS, SAMD4A, SAMM50, SCG5, SERPINA1, SERPINF1, SERPING1, SH2B3, SIDT2, SLC11A2, SLC19A2, SLC24A3, SLC25A17, SLC26A2, SLC29A1,
SLC2A5, SLC30A1, SLC3A1, SLC44A4, SLC7A5, SMAD1, SMPDL3A, SNAP29, SNX13, SORBS2, SP3, SPOCK1, ST3GAL5, STK26, SVIL, TASOR2, TBC1D9, TBX3, TFEC, TGFBRAP1, TGM2, TIMM8B, TIMM9, TMEM158, TMEM176B,
TMX4, TOB1, TPD52L1, TPM2, TPST2, TRAF5, TRIB2, TRIM2, TSC22D1, TSPAN6, TSPYL5, TXNDC9, VPREB3, WASF1, WEE1, XBP1, ZBTB18, ZNF318, ZNF423, ZNF532, ZWINT

Down-regulated or lower (248):
TUBB2A, IRF4, BHLHE41, GPR171, PTN, RUNX3, BPHL, COL9A3, HSP90AA1, GSTM3, TYRP1, NEBL, TXNL4A, AHCYL1, CLDN5, KRT1, CD59, ASH2L, COL4A2, SERPINB3, FTL, GIMAP5, IKZF1, CXCL8, TGFBR2,
EIF4G2, LPL, GSTA4, GTF2H3, BAALC, PIH1D1, KRT10, TMEM259, PRMT1, SPOCK2, KCTD12, SIRT3, ALDOA, NHERF1, GASK1B, KRT14, SPRR1B, WASF2, HSPD1, CRCT1, PEG10, PUF60, TMBIM6, GIMAP6, SLPI,
MXI1, FABP7, FGFR3, TFF1, CORO1A, LAMC3, KLF5, ELAVL1, S100B, JPT1, RPN2, FABP4, SKAP2, PEBP1, KRT17, KRT5, ID4, YWHAB, PMP2, GOLT1B, S100A11, SLC7A11, TF, DIP2A, NAP1L4,
SET, HEY1, HOPX, XPO7, CRK, NTRK2, LY6D, HILPDA, RFNG, SELL, DHRS9, RBBP4, SMARCA1, SPRR1A, RPS5, ENO1, SELE, CSRP2, TFF2, TWIST1, AKIRIN1, AK4, SKP1, DAD1, MCL1,
HNRNPC, EIF5, DHRS2, ZNF160, ATF3, MUC5AC, MDFIC, MAL, FUS, MSX1, HRAS, AKR1C1, CNN2, ARHGEF6, FN1, TECR, KLF6, GPC3, THBS4, PEG3, CDC42, CD3D, PHACTR4, ERGIC2, CRYAB,
S100A2, SPINK5, PIR, PGK1, YWHAE, CLEC3B, IL6ST, ALPK1, PLP1, TCF7, CASP10, SNX7, ECI2, SRPX, GLTP, CAV1, LMO4, FABP5, GAL, PIP, AKR1C2, IVNS1ABP, PPIF, BDH2, PRR11,
ZNF721, SLIT3, TXN, NPIPB3, MIA, CYP4B1, EIF4EBP1, DSP, PGAM1, FBLN5, HSPA5, MAGED2, MAGT1, GSTT1, BACE2, PI3, ABCA8, PTHLH, TENT5A, PCSK1N, ENPP2, FCGBP, HAS2, CA12, ACTA2,
CALML3, JAM2, EGR2, OXA1L, ELL2, FAM107A, ITM2A, CXCL5, LOX, HMG20B, PLK1, NFATC3, OSBPL1A, FBN1, COG7, MARCKS, BSG, FST, SCNN1A, LDLR, PSMD10, POPDC3, TAGLN2, FGFR1, EIF4H,
BTNL8, HMOX1, TUBB2B, ZC2HC1A, WWTR1, WFDC1, R3HDM4, FSTL1, MECOM, SERF2, PTPRN2, CCR7, SGCE, PTGER4, HAUS2, CCDC85B, MBNL2, RAB11FIP1, KRT19, ATP8B1, CD34, MYBPC1, PCOLCE2, ARL6IP1, NQO2,
KRT6B, BEX3, VPS35, CSTA, EDNRB, TGFBR3, AKR1B10, GPM6B, RBM3, CDA, STK10, COXFA4L2, HPGD, FBXW12, FEZ1, RAP1B, NRN1, KRT8, S1PR1, PTPRZ1, TACC1, INHBB, DAZAP2

Gene set: Clopidogrel
